Organism: Homo sapiens
Source: CM4AI KOLF21J CRISPRi Gene Perturbation Atlas, Harmonizome

Up-regulated genes (189):
A3GALT2, ACR, ACY3, ADAMTS14, ADH7, AKR1B10, ALDH3A1, ALX4, APOBEC3A, ARX, ASIC3, ATOH8, BIRC7, BRIP1, BSND, C2CD4A, C5AR2, C5orf22, CAPN8, CASP4, CATSPERZ, CD22, CDH17, CHI3L1, CHRDL2,
CIC, CLCA2, CLEC12A, CLEC1A, CLIP4, CLRN2, CRTAM, CRYAA, CSRP3, CST4, CYP26B1, CYP4B1, CYSLTR1, DAG1, DLL4, DLX6, DMRTC2, DPP3, DRD5, DSC1, DUS4L, ELANE, ERVV-1, ERVV-2, ETV3L,
FAM81B, FAM90A12, FBRSL1, FIBIN, FOXP3, FOXS1, GATA3, GATA5, GCC1, GCM2, GH2, GJA3, GJB5, GLT6D1, GLUD2, GMFG, GNAT3, GNPAT, GOLGA8K, GPC2, GPR50, GPR83, GRAP, GSDME, GSTA1,
GSTA2, H3-5, H3C13, HAPLN3, HAVCR1, HCLS1, HDAC9, HERC4, HIBCH, HIGD2B, HS3ST5, HSDL2, HTRA4, IBSP, IFITM10, IGSF22, IL9R, IP6K3, ISLR, ITPKB, KIAA1755, KLF6, KLK12, KRTAP9-4, LAIR2,
LCN9, LEP, LOC124903372, LONP1, LRRC3C, LTB4R2, MAB21L2, MARCOL, NFILZ, NLGN1, NMUR1, NNMT, NPC1L1, NPR3, NRAP, NTRK2, NUTM2B, OCA2, OR2AJ1, OR5A1, OR8A1, PCDHA3, PCDHGB5, PDK4, PGLYRP3,
PHF21A, PHKG1, PMCH, POLM, PPT2, PRSS27, PRSS51, PSPN, PYHIN1, PYROXD2, RBX1, RFPL3, RRAD, RSPH4A, RTP4, SEPTIN12, SERPINA11, SERPINA5, SERPINB3, SETD7, SH3TC1, SIM1, SLC16A13, SLC25A2, SLC25A31,
SLC38A3, SLCO1B3, SLFN5, SMARCD1, SOX14, SOX4, SPAG8, SPATA45, SPEF2, ST6GALNAC1, STK32A, TAS2R13, TBC1D28, TEKTL1, TEX19, TEX38, TFEC, TIGIT, TLCD5, TMEM132E, TMEM242, TNNI2, TPP1, TRIM41, TRIM44,
TRIM60, UCN3, USH1G, USP34, VAX2, VMO1, WFDC13, ZBTB34, ZDBF2, ZIC4, ZNF367, ZNF474, ZNF497, ZNF615

Silenced gene: TBXT
